# PFN1

Organism: Homo sapiens
Source: CM4AI KOLF21J CRISPRi Gene Perturbation Atlas, Harmonizome

Up-regulated genes (217):
D2HGDH, NSG2, MAP3K19, THEM5, SGCA, LHB, NHERF4, FNDC9, P2RX4, PTGS2, ANGPTL7, CRTAM, RELN, CFAP157, DIO3, MTARC1, RAPSN, LRRD1, TMPRSS15, LOX, PDP2, HAVCR1, LILRB3, KCNE1, GPD1,
FAM81B, LGALS2, APOBEC1, SLX1A, TMEM9B, MTNR1B, SLC22A24, ACTL8, VXN, ADGRG1, KL, ACKR1, TET2, HIC1, PHB1, DNAH2, ITGB2, POU3F3, VIT, TTC24, DLX3, SFTPB, UGT2B7, CDH5, FAM221A,
FJX1, MS4A15, TPK1, TIMM17B, CST1, PRG4, ZNF593OS, SCN10A, RP1, SMYD1, ANK2, PRR36, SPATA25, PRPF38B, TXLNB, ATOH8, ZNF827, TTC23, TIPE2, MMGT1, WNT11, PSMA8, SLC9A7, NTRK2, EVI2A,
SLC22A16, SIK2, EPHB3, SERTM2, DCN, SOX18, TAF12, TMEM184A, KCNA5, HHEX, ANGPT2, FBXO40, OLIG2, MYOM2, DDIT3, EBF2, FIGLA, RPL10A, OTP, WFDC9, CRYGN, TRIM67, SPINT3, MYADML2, SCN2B,
PLEK2, PODNL1, RNF113B, TSPAN32, MAIP1, INPP5B, PTCHD3, MAGIX, APOL1, RBP2, C19orf81, LY6G6C, PCDHA2, IL40, GPR75, BTNL2, ANHX, DNAAF8, TSPAN1, RTN4RL1, SRPK3, GJB3, OTOS, CCDC117, FGF22,
ALDH4A1, HORMAD1, C1QL4, ACOT12, PCDHGA3, COL21A1, CYP2A6, USP31, SLC30A7, BSND, CYP4F12, PRAP1, RBM25, HLA-DOB, APOA5, C3orf18, ADAT3, SULT2A1, WDSUB1, NTSR2, ALDOB, NDUFC2, C5AR2, LRRC71, ZBTB21,
COXFA4L3, SLC6A7, GRID2, MYBPHL, GOLGA6L7, MAN1A2, H2AC11, AOAH, ZNF132, C9orf152, GLT1D1, SLC39A5, CLHC1, ANXA13, PRH2, PGR, CFAP99, LBHD1, CTSS, CSNK2A2IP, GC, TMEM215, PNMA6F, AZIN2, CHRNA1,
ST7, SLC22A10, CCR8, ZNF708, HMGCLL1, PLVAP, RD3, GRAP, ELN, GPR68, TRIM77, GBP4, DNAI7, TSNAX, BHMT2, GDF9, SSMEM1, H1-8, STAU2, ATP13A5, ASCL5, GJA3, CDK11B, PDF, LRRC57,
CELA3A, ASAH2, ESX1, ROPN1, LRRC46, PAX7, TNR, PCDHAC1, EPS15L1, GPR26, SELENON, PEAR1, CD300LG, NPBWR1, FGF17, EMC2, PDYN
